# AA-43-BW50_0.01uM

Organism: Homo sapiens
Source: Harmonizome dataset NIBR DRUG-seq U2OS MoA Box Gene Expression Profiles
Set type: drug perturbation
Association: gene-drug perturbation associations by differential expression of gene following drug perturbation
Measurement: gene expression by RNA-seq

Dose=0.01uM, Celecoxib, Cyclooxygenase-2 Inhibitors;Angiogenesis Inhibitors targeting PTGS2, SC5D, CASP3 (Novartis, 2662)

Increased expression (3):
- TMEM258 (transmembrane protein 258)
- UPP1 (uridine phosphorylase 1)
- UBC (ubiquitin C)

Link: https://pubchem.ncbi.nlm.nih.gov/compound/2662
